# RPS16

Organism: Homo sapiens
Source: Harmonizome dataset CM4AI KOLF21J CRISPRi Gene Perturbation Atlas
Set type: gene perturbation
Association: gene-gene perturbation associations by differential expression of gene A following perturbation of gene B
Measurement: gene expression by RNA-seq

ribosomal protein S16. Ribosomes, the organelles that catalyze protein synthesis, consist of a small 40S subunit and a large 60S subunit. Together these subunits are composed of 4 RNA species and approximately 80 structurally distinct proteins. This gene encodes a ribosomal protein that is a component of the 40S subunit. The protein belongs to the S9P family of ribosomal proteins. It is located in the cytoplasm. As is typical for genes encoding ribosomal proteins, there are multiple processed pseudogenes of this gene dispersed through the genome. [provided by RefSeq, Jul 2008] (NCBI Entrez Gene Database, 6217)

Increased expression (263):
UPK3B, ADRB2, EHD2, PITPNM3, DGAT2L6, RUNDC3B, SLC4A9, TBX15, RRAD, CCDC68, GJB3, SHC2, NANOS1, CYP2E1, BTN1A1, CFAP74, RELL2, GRHL3, TNFRSF13C, HTR6, ZNF501, AKAP14, LRRC8E, ADGRE3, SLC46A3,
GNLY, IL17RE, PAX5, SLC22A13, MROH6, IFI6, S100A2, S100A1, COQ7, SLC37A2, ATOH8, CYP26A1, GRIN2C, CIART, PGBD4, OXCT2, CA10, LCN10, NINJ2, OR52E8, SLC39A4, ESPN, BRINP3, HAS1, HSBP1L1,
GADL1, FAM194C, TDRD1, LCN12, CLCN1, EIF2B4, IFT70B, MYH2, ZNF225, ZNF221, FMO3, FMO2, PKD2L1, APOBEC3H, TRIM31, IGSF22, PROZ, ASB4, CNNM1, HPSE, ALDOB, SMIM45, SMIM31, DEUP1, DIPK1C,
PLPP7, TAMALIN, CRACDL, LRRC51, TEPSIN, SEPTIN4, DERPC, NGEF, HNF1A, PCDHGC3, NXPE1, PCDHB14, TMEM229B, TMEM229A, DNAI2, SPDYE6, SLC22A14, MEP1B, NRN1, MS4A6E, CFHR3, FAM43B, DAO, SP140, HCFC2,
SHC4, MPPED1, PGLYRP1, CNTFR, SLC10A1, PLEKHD1, OAF, ADGRG1, KCNAB1, S1PR5, MYT1L, SH2D4B, CMTM1, ME3, HTR2B, FBXO39, PCDHGB4, EBF4, CCDC154, ZFP92, NTF4, ZNF843, GPER1, MOB3C, SVOP,
WDR72, TMEM154, ENKUR, HSPB2, KLK8, TMEM132D, VIL1, CLEC4G, SV2B, KLHL1, PAGE4, GCOM1, HTR1A, BPI, MAP3K19, CERKL, HUS1B, ZNF2, GRIN3A, PCDH12, RRH, DKKL1, EMP1, GABRR3, CYS1,
TIMP4, ABCB4, IFI27, MMRN2, TMEM253, ADAP2, SPINT4, ZNF774, KCTD15, NLRP2, RHOV, GPR157, AARD, SHANK1, EXOC8, PCSK2, NKD2, FGF4, SPATA16, LXN, CDHR2, MOK, LSMEM2, OR2H2, ADM2,
MXRA5, ADM5, JPH2, LHX2, MAOB, FGF1, AGAP2, TMPPE, FAT2, HSD11B1, OCA2, GPR61, TMEM31, INPP1, TGM6, NLRP1, CEP15, SYT13, NID2, SARM1, ARHGEF35, SLC4A5, ACTR5, SENP8, CDC50A,
ENHO, RBM43, ZNF551, AEBP2, TP53, SSH3, SNPH, HTRA2, AMT, RFESD, KLHL15, SCAND3, ZNF382, ZNF443, DLL1, GNB3, CCDC120, PSENEN, MLPH, PIBF1, ZFAND6, MCM4, ANKRD10, PARP6, STIP1,
ADAMTS7, GPN1, SERBP1, PUM3, SULT2B1, SUSD5, NPB, ZBTB22, SLC52A3, RGS19, ZNF20, ZNF385A, FAM78B, PLPP1, MAGI3, USP45, HOMEZ, KPNA6, RSL1D1, CROT, DCAF12, PEBP1, UBE2L6, SH3KBP1, RPL38,
TRIM8, SLC39A1, MAP7, KDM5B, CCNC, RAB2A, H3C10, WDR54, HSD17B11, GLYR1, TMEM120B, ICE1, NES

Decreased expression (138):
ATRIP, MYO15B, LRRC75B, FOXD3, PPP1R36, NEMP2, ANKFN1, MBNL2, ARHGAP39, ZNF329, C12orf42, HLA-DMA, ABCC8, PPP1R3E, CSRP1, C7orf25, PCDHB3, C17orf78, ZFP37, ASB18, B3GALT4, CA13, SPAG1, ABCA2, PORCN,
ELAVL3, H2BC12, PHETA1, SEPTIN5, STAT4, UCMA, ALX1, HTRA3, STX19, HSPA12B, PPM1M, MYT1, A2M, KCNAB3, PCDHB16, SAXO1, GHRHR, LIPG, CATSPERE, KCTD17, THEMIS2, CFAP44, DUSP26, ALAD, LRP2BP,
TMEM130, SMIM24, PPFIA4, CHST1, ZFPL1, DYDC2, NUTM1, CCDC74B, CEP120, ATP2B4, ABHD6, SLC35G1, SLC13A4, OTUD4, SLC12A8, IGHMBP2, NBPF3, NALF2, PTPN6, CHKB, SLC1A1, SMIM29, DNAJC5, PTPN21, SLC12A4,
OTX2, ANKH, TOGARAM1, PRR5L, KLKB1, TTC38, NCAM1, ZNF546, MCOLN2, GOSR2, BICC1, PDE6B, NEURL4, PRTFDC1, MEGF9, ZSCAN25, CDC14B, OLFM3, UNC93B1, CGGBP1, DNMT3A, VAPA, FAM20C, TRAIP, DYRK4,
EPM2AIP1, KLF10, ZNF513, QPCTL, PLD2, MKX, TOM1L2, NEDD4, CD302, NCOA6, NR1H3, ASPH, UBA3, CNKSR3, MAP7D1, DNTTIP2, FAM120A, LYSET, NUP153, MALL, QTGAL, TAF12, SLC43A3, ZNF182, H3C12,
NUDT13, SPPL2B, STRADA, MROH1, BRD1, UBE2I, SNX33, C22orf39, EPHA6, USP44, SMURF1, GATAD1, POP1
